Set: Retinoschisis C0152439 mouse GSE5581 sample 146
Species: Mus musculus
Database: Enrichr library Disease Perturbations from GEO
Study: GSE5581
Set type: genes differentially expressed in disease samples or models against controls
Resource: http://www.ncbi.nlm.nih.gov/geo/

Up-regulated or higher (404):
Gm10221, Tmsb4x, Wdr83os, Usp10, Nme2, H1f2, Bex1, Erdr1x, Prdx1, Slc7a5, Nae1, Nefh, Alg2, Meis1, Dennd5a, Mfge8, Cfap36, Grina, Ppm1g, Kdm1a, Snapc2, Stmn3, Ilk, Ppa1, Mdh2,
Selenoh, Higd2a, Ddit4, Rpl36, Ssr3, Sec24c, Top1, Dnpep, Rps21, Otx2, Tmem205, Vsx2, Sat1, Rpl22, Ptp4a3, Rpl37rt, Rpl13, Cnot1, Nlgn2, Unc50, Nbea, Gm6402, Ppdpf, Tmem234, Impdh1,
GM19558, Polr2b, Gm3150, Zfp385a, Rpl35, Eef1a2, Ctps1, Scap, Gm11847, Cetn3, Wdr82, Rps7, Eif4a2, Idh1, Selenow, Wdtc1, Rpl31-ps17, Calr, Tcp1, Psap, Mtch1, Scg3, Pabpc1, Rpl36al, Rps10, Arl1,
Klhl7, Etfa, Slc2a1, Rps18, Clta, Npepl1, Ccdc90b, Napa, Rprm, Nptn, Ap1ar, Uqcrfs1, Timm23, Map4k3, Ndufb10, Tmem106c, Tomm6, Fto, Rab1b, Ubr5, Fntb, Bex4, Cyc1, Chchd10, Rab6b,
Plxnb2, LOC630855, Pink1, Ep400, Reln, Ca2, Gnb2, Bccip, Clptm1, Elob, Snx17, Nlk, S100pbp, Sdf2, Pcbp4, Mat2a, Gripap1, Gkap1, Tsg101, Ube2e1, Slc38a3, Rmnd5a, Paics, Tbc1d10b, Hnrnpul2,
Ifrd1, Cox6c, Rcvrn, Picalm, Ap3d1, D030056L22Rik, Atp5f1d, Phc2, Snca, Mrfap1, Atp6ap2, Rere, Bag1, Ndufb5, Stxbp1, Pdap1, Trim32, Ybx3, Anp32b, Iscu, Spock2, Atp5f1c, Adh5, Gstp1, Thy1,
AI837181, Gm10268, Rpsa, Hint1, Flot2, Enpp5, Cop1, Rpl8, Atp5pb, BC031181, Dtx3, Magee1, Arl6, Gm4596, Cdc123, Dmac1, Yaf2, Ptpn21, Ddt, Gm12191, Cox14, Dtx1, Nsfl1c, Rps11, Atp6v0b,
Polr2m, Rpl34, Ttr, Acadm, Ywhaq, Wbp11, Ankrd33, Prrc2a, Arfgef1, Hspa5, App, Tsen34, Sap30l, Arpc2, Ranbp9, Pbrm1, Hacd1, Mrpl41, Gpx4, Trim28, Cbx4, Lamp1, Cggbp1, Thra, Ptov1,
Rpl27, Tceal1, Psma3, Ndufb4, Rab5if, Rab11b, Gm10269, Cyb5a, Mycbp2, Tpt1, Dync1h1, Ywhae, Cadm3, Jkamp, Cox6b1, Rbm7, Gm5805, Ndufa13, Tnks2, Fnta, Cox20, Tkt, GM3601, C78339, Pdpn,
Zfr, Atp6v0d1, Timm10, Tdg, Smpd1, Rad23b, Abhd17a, Hnrnpd, Tnfrsf1a, Gm4354, Eef1g, Polr2a, Snrpe, Btg2, Sin3b, Rps9, Ndufb11, Samd8, Pgam5, Rhob, Eif1b, Klc3, Ddx50, Mrps21, Atad2b,
Eid1, Srebf1, Ppib, Gdi1, Ndufc1, Agpat5, Cbfb, Ypel3, Septin4, Klhl22, Noazfp, Retreg2, Smarca4, Rpl9, Prr14, Sncb, Eif3g, Pea15a, Mif, Dctn2, Eef1b2, Shisa2, Tomm5, H4c3, GM19974,
Nutf2, Pde6b, Tfg, Sumo3, Dpysl3, Ccz1, Cbx6, Rxylt1, Trib2, Slc38a1, Rpl10, Cope, Tubb2a, Rtl8a, Cdh11, Polr1h, C1qtnf12, Mpc1, Ap3s1, Rps27rt, Rpl21, Ran, Snap47, Ndrg2, LOC100503055,
Scand1, Fam174a, Slbp, Cdk2ap1, Eif4h, Cfl1, Fabp7, Ube2v1, Zfp423, Ldhb, Tmco1, Tmem147, Tmem184c, Gnai2, Snrpc, Nsmce4a, Tubb2b, Mpp4, Pdcd5, Ddx39b, Aco2, Sf3b4, Cops9, Xbp1, Rpl39,
Rps26, Hax1, Chgb, Gm13363, Ndufa7, Llgl1, Nefl, Snrpd2, Atp5me, Ttc28, Acsl6, Polr2g, Gng5, Cct5, Cpsf1, B230219D22Rik, Zc3h15, Hbb-b1, Rwdd1, Arhgdia, Oaz1, Ssna1, Rpl13a, Hnrnpk, Adipor2,
Rnf181, Suclg1, Zbtb18, Ddx24, Ubald2, H3f5, Vbp1, Arl3, Rnf145, Ranbp3, Cse1l, Cited2, Slc4a7, Ankrd13c, Phb2, Arid2, Rpl38, Prpf8, Lypla2, Rab6a, Hmgn2-ps1, Slc25a3, Slc38a2, Vamp2, Bhlhe22,
Rpl12, Reep6, Sdhb, Ndufa6, Psenen, Rtca, Rps18-ps6, Pnrc1, Gm9790, Eif3i, Ubl3, Rbp3, Akr1a1, Nkiras2, Rpl18, Eif1, Naa38, Jund, Rpp21, Slc3a2, Impdh2, Rps8, Paip2, Ndufs5, Ndufs7,
P4hb, Tspyl4, Ly6h

Down-regulated or lower (196):
Ndrg1 Ubb-ps Nnat Gabarapl2 Rpl11 Gm5643 Fth1 Rpl17-ps10 Msmo1 Scd2 Gngt1 Erh Ubc Rsph3b Pgam1 Tubb5 Ate1 Rpl7a Cntn1 Trappc1 Tma7 Nrl Rraga Gm6793 Vopp1
Rps14 Cox19 RAB1 Srsf5 Scg5 Rpl4 Bex2 Nudt3 Cox5a Oaz1-ps Pdc Usp22 Prkar1a Atp5f1a Bsg Chchd2l2 Cct6a Gm16374 Rps17 Rpl3 Atp5f1b Gm10709 Got1 Tuba1b Gtf3c4
Ranbp1 Rpl23a Slc25a11 Glo1 Eno1 Uqcrh Stmn1 Epb41l2 Spcs2 Cnot6 Gm13430 Pomp Coxfa4 Aldoa H1f0 Arl6ip1 Uqcrb Cwc15 Gpbp1 Chchd2 Pgm2 Atp5mj Ypel5 Eef1a1 Bzw1
Pebp1 Syt1 Set U2af2 Ykt6 Snap91 Rs1 Rpl37a Laptm4a Fkbp4 Actg1 Prph2 Cirbp Prnp Ctsf Immp1l Echs1 Tra2b Pcna Dync1li1 Nsg1 Gm6788 H3f3a Cplx4 Rps16-ps2
Ahcyl1 Dazap2 Rrp1 1810009A15Rik Cdhr1 BC094435 Sag LOC100503721 Trim35 Calb2 Mtpn Selenot Rom1 Tuba1a Cox5b Ppia Hacd3 Calm2 Myl6 Cox8a Med27 Sncg Ap2m1 Insm1 Snrpn
Eno1b Map2 Fdps Gabarapl1 Rack1 Sdhc Tspan7 Naca Hnrnpf Ubxn1 Gm2223 Ndufa3 Mrpl50 Pdia3 Tcf12 Ckb Rpl14 Rhot1 Rps3 Ldha Morf4l1 Gm11702 Uba52 Tecr Nap1l1
Serinc1 Got2 Plekhb1 Stx3 Hmgn1 Ctnnb1 Aplp2 Sdha Rpl7 Rps5 Psmc5 Icmt Nr2e3 Sqstm1 Chmp5 Rps3a1 Saraf Nedd4 Samd11 Sdhd Gnb1 Vcp Rho Mlf2 Rps6-ps4
Npy Rpl6 Rplp2 Psmd1 Aipl1 Cstpp1 H3f3b Psma2 Dynlrb1 Actb Cox4i1 Rplp1 Acat3 Stmn2 Rpl41 Nt5e Pde6g Psmd8 Pgk1 LOC100044627 Gapdh
